Genes With An Increase Of EZH2 Binding In Their Promoter Regions In Corpus Callosum Of BN Vs BACHD Mice PMID31015293
Mus musculus, Enrichr library HDSigDB Mouse 2021

Study: PMID:31015293
Set type: gene signatures collected for Huntington's disease research
Resource: https://www.hdinhd.org/

Genes (70):
- Abcc2 (ATP-binding cassette, sub-family C member 2)
- Adamts9 (ADAM metallopeptidase with thrombospondin type 1 motif 9)
- Aida (axin interactor, dorsalization associated)
- Arhgef3 (Rho guanine nucleotide exchange factor 3)
- Atrnl1 (attractin like 1)
- Batf (basic leucine zipper transcription factor, ATF-like)
- Bmp5 (bone morphogenetic protein 5)
- Brox (BRO1 domain and CAAX motif containing)
- Cacna2d1 (calcium channel, voltage-dependent, alpha2/delta subunit 1)
- Ccdc88b (coiled-coil domain containing 88B)
- Chst9 (carbohydrate sulfotransferase 9)
- Cldn16 (claudin 16)
- Eif3h (eukaryotic translation initiation factor 3, subunit H)
- Eif4enif1 (eukaryotic translation initiation factor 4E nuclear import factor 1)
- Epm2aip1 (EPM2A interacting protein 1)
- Fer1l4 (fer-1 like family member 4)
- Foxp1 (forkhead box P1)
- Gadd45a (growth arrest and DNA-damage-inducible 45 alpha)
- Ggct (gamma-glutamyl cyclotransferase)
- Hectd1 (HECT domain E3 ubiquitin protein ligase 1)
- Hpf1 (histone PARylation factor 1)
- Hrh1 (histamine receptor H1)
- Ighv1-63 (immunoglobulin heavy variable 1-63)
- Invs (inversin)
- Itgb2l (integrin beta 2-like)
- Kcnn4 (potassium intermediate/small conductance calcium-activated channel, subfamily N, member 4)
- Lbp (lipopolysaccharide binding protein)
- Lipf (lipase F, gastric type)
- Lrit1 (leucine-rich repeat, immunoglobulin-like and transmembrane domains 1)
- Lrrc36 (leucine rich repeat containing 36)
- Maff (Maf bZIP transcription factor F)
- Mlh1 (mutL homolog 1)
- Mroh2a (maestro heat-like repeat family member 2A)
- Mrtfa (myocardin related transcription factor A)
- Myrip (myosin VIIA and Rab interacting protein)
- Nfkb1 (nuclear factor of kappa light polypeptide gene enhancer in B cells 1, p105)
- Nlrp10 (NLR family, pyrin domain containing 10)
- Nos1ap (nitric oxide synthase 1 (neuronal) adaptor protein)
- Odam (odontogenic, ameloblast asssociated)
- Pcdhb19 (protocadherin beta 19)
- Pcsk2 (proprotein convertase subtilisin/kexin type 2)
- Pdss2 (prenyl (solanesyl) diphosphate synthase, subunit 2)
- Phyhipl (phytanoyl-CoA hydroxylase interacting protein-like)
- Plcxd3 (phosphatidylinositol-specific phospholipase C, X domain containing 3)
- Plekha7 (pleckstrin homology domain containing A7)
- Qrfpr (pyroglutamylated RFamide peptide receptor)
- Qrich2 (glutamine rich 2)
- R3hdm2 (R3H domain containing 2)
- Rbbp5 (retinoblastoma binding protein 5, histone lysine methyltransferase complex subunit)
- Rgs7 (regulator of G protein signaling 7)
- Rpl37a (ribosomal protein L37a)
- Rps6ka2 (ribosomal protein S6 kinase A2)
- Scara5 (scavenger receptor class A, member 5)
- Sfi1 (Sfi1 homolog, spindle assembly associated (yeast))
- Sh3d19 (SH3 domain protein D19)
- Slc12a8 (solute carrier family 12 (potassium/chloride transporters), member 8)
- Slc17a1 (solute carrier family 17 (sodium phosphate), member 1)
- Slc28a2b (solute carrier family 28 member 2b)
- Snapc3 (small nuclear RNA activating complex, polypeptide 3)
- Sntb1 (syntrophin, basic 1)
- Snx33 (sorting nexin 33)
- Spdef (SAM pointed domain containing ets transcription factor)
- Spred1 (sprouty protein with EVH-1 domain 1, related sequence)
- Tacstd2 (tumor-associated calcium signal transducer 2)
- Tango2 (transport and golgi organization 2)
- Tle7 (TLE family member 7)
- Tmem125 (transmembrane protein 125)
- Tmem267 (transmembrane protein 267)
- Usp40 (ubiquitin specific peptidase 40)
- Usp43 (ubiquitin specific peptidase 43)
